NN-Dimethylformamide-65000 uM in DMSO-Rat-Primary rat hepatocytes-0.67d
Rattus norvegicus, Enrichr library DrugMatrix

Set type: genes differentially expressed in rat or human cells and tissues after a compound
Resource: https://ntp.niehs.nih.gov/drugmatrix/

Up-regulated or higher (317):
Abcf1, Abraxas2, Acaa2, Acadvl, Acox1, Acta1, Acta2, Ahcy, Alb, Ammecr1l, Anapc5, Ap1ar, Ap2m1, Ap3m1, Apoc1, Arf4, Arf5, Arl2bp, Arl6ip5, Tat, Atf3, Atp1b3, Atp5f1d, Atp5mc2, Atp5mc3,
Atp5pb, Atp5po, Atp6v0b, Azgp1, Brd2, Bri3, Bsg, Btg2, Bzw1, C13h1orf115, C17h6orf62-ps1, C1h11orf58, C1h19orf12, C3, Cacul1, Canx, Casp7, Ccdc47, Ccl2, Ccng1, Cd63, Cdc42, Cdkn1a, Ces1c, Ciapin1,
Cisd1, Cisd3, Clcc1, Cldn3, Clic4, Clns1a, Clp1, Clu, Cnot9, Cnppd1, Coa5, Copa, Copb2, Cops4, Cops9, Cox19, Cox5a, Cr1l, Creg1, Crem, Csrp1, Ctbp1, Ctsc, Ctsf, Cul3,
Cxcl1, Cxcl10, Cxcl11, Cxcl9, Cyb5a, Cyp2c6, Dctn5, Degs1, Dgat2, Dhrs1, Dnajb9, Dnajc3, Dohh, Dpm2, Dus1l, Echs1, Efr3a, Egln1, Eif2s1, Eif4a1, Eif4g2, Eif5, Emc10, Emc3, Emc6,
Ephx1, Etnk1, Fam3a, Fbxo7, Fem1b, Fkbp1a, Fth1, G3bp2, Gadd45a, Gc, Gdi2, Glmp, Gnai3, Gstp1, Gtf2b, H1f0, Hadh, Hadhb, Havcr1, Hbp1, Hbs1l, Herpud1, Higd2a, Hmga2, Hnrnpa1,
Hp, Hspa5, Hspa8, Hspb8, Ibsp, Icam1, Id3, Ifrd1, Ints13, Ints14, Irf1, Itih3, Jagn1, Kansl2, Kdelr1, Kdelr2, Lamp1, Lamp2, Lamtor1, Lcn2, Ldha, Ldhal1, Lgals8, Litaf, Lmbrd1,
Maf1, Map2k1, Map2k5, Mapk6, Med1, Mesd, Mgat1, Mgst1, Micos10, Minpp1, Mob1a, Mogs, Mpc1, Mpst, Mrfap1, Mrpl10, Mrpl9, Mst1, Mtarc2, Naxd, Ndel1, Ndfip1, Ndrg1, Ndufaf8, Ndufb10,
Nedd8, Nherf1, Nit1, Nit2, Npc2, Nploc4, Nsmaf, Nudt16l1, Nupr1, Odc1, Osbpl9, Oser1, Osgin1, P4ha2, P4hb, Pbld1, Pcna, Pdia4, Pdrg1, Pecr, Pgk1, Pgrmc1, Pgrmc2, Phlda3, Plrg1,
Pmm2, Pmvk, Pnpla2, Pnrc2, Pole4, Polr2g, Pon1, Ppm1b, Ppp1cb, Ppp1cc, Ppp1r15a, Ppp2r1b, Prdx1, Prdx2, Prkag1, Prpsap2, Psma1, Psma4, Psma5, Psma6, Psmb3, Psmc1, Psmc2, Psmc5, Psmd2,
Psmd5, Psmg1, Pten, Pts, Pttg1ip, Puf60, Pvr, Rab11a, Rab5if, Rack1, Rbm10, Retsat, Rhoa, Rhog, Rmdn3, Rmnd5a, Rnf181, Rnh1, Rpl10, Rpl10a, Rpl12, Rpl39, Rpl6, Rps19, Rpsa,
Rraga, Sae1, Sar1b, Sars1, Sc5d, Scamp1, Sccpdh, Sdhd, Sec11a, Sec22b, Selenop, Selenow, Sephs2, Serp1, Serpina3m, Sert1, Sertad1, Slc25a20, Slc3a2, Slc48a1, Slc7a9, Smad5, Smim7, Smpd1, Sod1,
Sod2, Spcs3, Srsf5, Srxn1, Ssna1, Stat2, Stat3, Stbd1, Stip1, Taldo1, Terf2ip, Thada, Tmbim6, Tmed2, Tmem14c, Tmem41a, Tmem50a, Tmem9b, Tpm4, Tpp1, Tprg1l, Tpt1, Trir, Tsen15, Tspan31,
Ttc19, Tuba1b, Txndc12, Txnl4b, Ube2b, Use1, Uso1, Usp14, Vdac2, Vkorc1, Vps25, Vtn, Xpo1, Yae1, Ypel3, Ywhag, Zfp36l1

Down-regulated or lower (283):
Abcb11, Abhd2, Acadl, Acot9, Adh1c, Adora3, Adss2, Adtrp, Auh, Aifm1, Akr7a3, Akt1, Alcam, Anp32e, Anxa2, Anxa5, Apoa2, Apoe, Arl6, Arv1, Asgr1, Atp5f1a, Atp5mc1, Atp6ap2, Avpr1a,
Azi2, Babam2, Banf1, C2, Ca3, Calm2, Cav1, Cavin3, Ccn2, Ccz1, Cd14, Cdh1, Cdh17, Cdv3l1, Chchd3, Cideb, Clta, Cnn2, Cnn3, Cnp, Commd8, Comt, Comtd1, Cops6, Cox7b,
Cp, Creld2, Cryab, Cstb, Ctsl, Cxcl16, Cyp1a2, Cyp26b1, Cyp2c22, Dalrd3, Dars1, Ddx39a, Ddx42, Ddx50, Depp1, Dio3, Dnpep, Dusp2, Dync1i2, Ebpl, Echdc1, Eef1b2, Eif3g, Eif4e2, Enc1,
Enpp3, Ethe1, F10, Fabp7, Fam162a, Fbl, Fbxl5, Fetub, Fhl2, Fkbp11, Flna, Fndc3b, Furin, Gadd45gip1, Gars1, Gbe1, Gldc, Glod5, Glul, Glyatl2, Gnb1, Gpx2, Gstt3, Gypc, Hmgn1,
Hnrnpk, Hnrnpm, Hprt1, Hrg, HSD3B, Hspe1, Iars1, Ilk, Itpa, Jup, Kank1, Kcna2, Klf6, Kpna3, Lage3, Lgals3, Lhpp, LOC120101643, Lsr, Ltap1, Ltv1, Lurap1l, Lyplal1, Mal2, Memo1,
Mgat4b, Mgmt, Mif, Mrpl17, Mrpl45, Mrps16, Mrps28, Mrps30, Mrps33, Mrps35, Mrps7, Msrb1, Myadm, Myh9, Ndufa3, Ndufb7, Ndufb8, Ndufs2, Nfe2l2, Nifk, Nipsnap3a, Nlgn2, Nme1, Nme2, Nop58,
Nrep, Nsun2, Nudt4, Nufip1, Ostf1, Pabir1, Pah, Pawr, Pcbp1, Pdcl3, Pdia5, Pdlim1, Perp, Pgap6, Picalm, Plpbp, Pon2, Ppdpf, Ppfibp1, Ppp2ca, Ppp2cb, Prph, Prr13, Psmb10, Psmb7,
Psmd4, Psme2, Ptgr1, Ptrh2, Pum3, Pyroxd2, Qki, Ran, Rarres2, Rbbp7, Rbis, Rbm3, Rbp1, Reep6, Rexo2, Rhoc, Rhot1, Rida, Rnase4, Rnf128, Rnls, Rpl23, Rpl29, Rpp14, Rps11,
Rps20, Rps5, Rps8, Rras, Rrp7a, S100a16, Samm50, Sdf4, Sdhb, Selenbp1, Selenof, Selenoh, Septin9, Serbp1, Serpina10, Serpina3c, Serpina3n, Serpinb9, Shfl, Skic8, Slc22a1, Slc22a18, Slc39a4, Slc4a4, Smox,
Snrpel1, Snw1, Son, Sorbs1, Sorbs2, Sox4, Sptbn1, Sqor, Src, Srd5a1, Ssr2, St3gal6, Stmn1, Sult1a1, Sumo3, Tacr1, Tagln, Tagln2, Tardbp, Tceal8, Tcp1, Tes, Tgif1, Tgm2, Timm8a1,
Tm4sf4, Tmed9, Tmem147, Tmem223, Tmlhe, Tnfaip1, Tram1, Tsc22d2, Tsen34, Tspan3, Ttn, Txn1, Ube2r2, Ubl3, Ubr7, Ugp2, UGT1A6, Uqcrh, Vdac3, Vegfa, Vmp1, Vps9d1, Wbp2, Wdr1, Wdr83os,
Wfdc2, Wsb2, Ybx1, Ybx3, Ythdf3, Ywhah, Zc3h15-ps3, Zfand6
